Organism: Homo sapiens
Source: CM4AI KOLF21J CRISPRi Gene Perturbation Atlas, Harmonizome

Up-regulated genes (269):
ABLIM3 ACAD11 ADAM2 ADRB2 AGA AGBL5 AK1 AKT3 AMIGO1 AMMECR1 ANKS4B ANO3 ANTXR2 APBA2 ARHGAP20 ARHGEF38 ARR3 ATP13A5 ATP5MC2 BACH2 BARHL1 BDH2 BEND3 BRDT C11orf42
C12orf42 C1QTNF8 C2CD2L C3AR1 C8orf48 CALHM3 CC2D1A CCDC149 CCDC152 CCDC158 CCDC38 CCDC8 CCNB3 CD160 CD1D CD27 CD68 CDC42SE2 CDYL2 CFAP157 CFAP47 CFAP65 CFAP97D2 CHRNA10 CIMIP6
CKM CMKLR1 CMPK2 COL9A2 COQ7 COX10 CRYZL2P-SEC16B CXCL1 CYP2F1 CYP4V2 DCX DECR1 DEFB131B DLGAP1 DNAAF19 DSPP EFCC1 EFHB EMP1 EOMES EPHA5 ESCO2 ETFBKMT EVPLL EXOC3L1
FABP4 FAM168A FAM9B FBXO15 FBXW2 FHIT FIGLA FITM1 FNDC11 FOXN4 GABRA4 GCSAM GIGYF2 GK3 GNA14 GPR151 GPR78 GPRASP1 GRIN1 GTSE1 GYPE GYS2 HAUS7 HAVCR1 HDHD3
HIF1AN HIRIP3 HNRNPA1L2 HORMAD1 HSPB6 HTR4 HYAL1 ICAM5 IDUA IFITM1 IGFBP7 IL16 KANK3 KANSL1L KCNH5 KCNH7 KCNK3 KCNS1 KIAA1755 KIF21A KIF2B KLHDC1 KLK7 KRTAP13-4 LAMB4
LBX2 LCAT LEF1 LILRB3 LINGO3 LRCH2 MAB21L1 MAP1LC3B2 MCF2 MEIS2 MISP MOV10L1 MS4A5 MSANTD1 MTFR1L MTX1 MUC16 MYBPC3 MYH13 MYH2 MYO16 NALF1 NANOG NAT10 NBR1
NDP NME5 NOMO2 NPAP1 NPBWR1 NPIPA8 NTRK2 NUDT8 NUP43 OSGEPL1 OSR2 OVCH2 PARP3 PCDHGA12 PCDHGA3 PCDHGA9 PDE3A PEG10 PGA5 PGR PLAAT4 PLG POM121 POMT2 POPDC3
POSTN PRPF38A PSTPIP1 RAB24 RAB40A RASGRP3 RASSF6 RBFA RBM44 RBMS3 RBPMS2 RCOR2 RDH8 REN RGCC RIBC2 RIPK1 RLN3 RNF133 RNF222 RNF44 RSPH1 RXFP1 SCIN SCN3B
SCN5A SCNN1D SHE SHOX2 SIRPB2 SKOR2 SLA SLA2 SLC15A5 SLC22A8 SLC39A4 SLC51B SLC6A6 SLTM SLX1A SMIM13 SOX12 SP7 SPACA9 SPDYC SPDYE16 SPHK1 SRCIN1 SRPK2 SUMO4
SYT15 TAS2R19 TAS2R31 TAX1BP3 TBCA TDRD10 TDRD9 TEX19 TEX53 THRB TLR5 TMEM184A TMEM86B TNR TPRX1 TRAPPC12 TRHR TRIM21 TRIM50 TRIM73 TRPM1 TTC9B TULP2 UBQLN1 UPP2
URGCP VAV3 VN1R1 VTCN1 VTN WDR77 WDR88 WNT3A YIPF3 YY2 ZBBX ZBTB16 ZMYND10 ZNF285 ZNF396 ZNF502 ZNF563 ZNF875 ZSCAN31

Silenced gene: RANBP9
